Organism: Homo sapiens
Source: Enrichr library Disease Perturbations from GEO
Set type: genes differentially expressed in disease samples or models against controls
Resource: http://www.ncbi.nlm.nih.gov/geo/

Up-regulated or higher (267):
TRIM28, LAMP3, DCTD, FLI1, IFI44, MGC40069, PTMAP5, HMG20A, KIR2DL5A, SRFBP1, PDCD4-AS1, PRF1, FHIT, TOP1MT, ZNF227, CD160, DSC1, SEPTIN6, ZNF514, LOC100505501, SERPINF1, PIK3IP1, PTCD3, CD7, LY6E,
ARMCX1, ZNF322P1, ZNF563, HBZ, PPP1R3E, CHI3L2, ZFP69, XCL2, LDLRAP1, CCL2, TRMT112, IFI35, DENND2D, ZKSCAN4, GNLY, OAS3, SH2D1B, SLC16A10, TXK, GNPDA2, C12orf75, LOC220729, COG7, ARFIP2, TIGD1,
ANXA2R, NCR3, SLFN5, TRBV24-1, BOLA1, MED17, MAD1L1, ADCK1, DHRS3, TREML1, ZNF818P, LOC389831, OAS1, LOC100233156, KLRF1, PIGP, PARN, RCAN3, MYL9, NCAPD3, TESPA1, RSAD2, LOC154761, RAP1GAP, TEKT4P2,
PRMT6, GANAB, FAM86B1, PSMG3-AS1, MINPP1, IGKV4-1, ATP6V0E2, TRBV7-8, USP18, CCR9, PRADC1, SETD6, GZMM, SLC25A25, SMDT1, MLC1, LOC389834, RTP4, NKG7, MX1, LOC100507153, BEX4, CEP15, FGFBP2, ENO1-AS1,
LOC286272, IFIT1, TYW1, SDHAP2, ASPSCR1, SIGLEC17P, FEZ1, SPSB2, CKMT2-AS1, PRSS23, CENPV, GLYR1, WDR70, AKR1C3, ERO1B, ALKBH6, NUMA1, LINC02899, SLAIN1, TMEM272, WDSUB1, IL12RB2, SPON2, CD3E, TWNK,
ZNF565, DCHS1, KIR2DS2, C15orf40, NOM1, MYOM2, SCML1, UBXN8, PCYOX1, DMAP1, NELL2, FNIP1, LOC100129103, PLXDC1, ELOVL7, LOC100507492, PF4, FCGBP, BATF2, RAB38, FAM89A, CCL8, PWAR5, TAPT1-AS1, CLUHP3,
ISG15, TSPOAP1-AS1, ID2, IFI44L, NSG1, RABL2A, KLRC4, SIGLEC1, LOC100132741, METTL2A, LOC100507110, LOC100190986, EIF3C, PNPLA4, PAM, LOC100507100, FMNL3, IGKV1OR2-108, TCEA3, CORO1B, CLIC3, EID2B, TOX2, CXCL10, SBK1,
FAM224B, KLRD1, PSPH, EXTL2, CRTAM, SPRTN, CMPK2, HLA-DRB3, ENTPD4, NRGN, THSD1P1, MRPL43, RNASE3, LOC283683, SLC25A53, TTC39B, NMT2, ZMYND19, GLIDR, LRRC37A2, ZNF510, LOC100510224, VARS2, RETN, SMIM1,
MIR181A2HG, ZBTB25, CLDN12, TRAV8-3, TTC9, ARMCX2, IDO1, CAPN10-DT, SUV39H1, EPHX2, SERPING1, DUOXA2, EFL1, MICU3, YEATS4, TRUB2, ZNF426, ITGB2, HERC2P9, OAS2, KLF3-AS1, FBLN5, AHSA1, NPTN-IT1, GPR174,
RNF182, ZNF416, CHST2, CTSW, NCAPD2, PTCD2, EPSTI1, PRXL2A, ANKRD22, RMI2, LAP3, DGKA, SIDT1, ZNF57, PYCR2, XCL1, HPGD, TRAJ17, TRIM68, C2orf42, LOC100506761, ALDOC, LOC100127972, OR52K3P, TKTL1,
PTGDR, HTATSF1P2, MAN1C1, RRN3, LOC153684, TMEM14A, HSPB1, CCR7, MTA3, SRSF6, APBB1, ZNF285, FAM171A1, IGKV1D-8, HSP90AB1, ABCB4, SND1-IT1

Down-regulated or lower (333):
HNRNPU, CD101, HK2, PFKFB3, CENPK, FCGR1BP, CLC, ARRDC4, PTGDR2, TXN, SIGLEC10, PPIG, AIM2, CLEC4A, BTNL8, RPGR, MGAM, LOC100506100, LOC403323, KCNJ2, ITGB3BP, SEMA4A, ID2B, ACSL1, TRAPPC6B,
CD1C, NUDT2, ZFAS1, FAS, NBPF8, ZNF30, LOC254896, SHISA4, HSF5, ANKRD20A2P, MME, COX6C, MEFV, ZFAND1, LOC100288656, SLC22A4, RPS27L, VSTM1, SCARNA15, LPGAT1, MIR101-1, HSPA6, PLGLA, TUBB6, HIP1,
IL7, C4A, STX3, GCA, CDC42, RPL26, CD177, MMP9, ARGLU1, SH3GL3, EMC2, MOSPD2, GFUS, RGS2, PAX8-AS1, MYO1E, CHMP5, CD24, CR1, TNFSF14, SGK1, ADGRE2, ZC3H11A, IFRD1, CLEC4E,
CYSTM1, HBG2, ALPL, ALPK1, LY96, FOLR3, C2orf76, CCL3, OTUD6B-AS1, KLHL2, PI3, NFE4, SIGLEC5, PSMC6, RPS26, CHI3L1, CLEC4D, GPR160, NUF2, AHSP, SLIRP, EIF1AY, DEFA4, RPL22L1, TSHZ3,
TLR5, SLC2A14, GAPT, USP32P2, DDX11L2, MAP3K7CL, MANSC1, TECPR2, LOC100286895, OVOS2P, GRAMD1C, ADM, LXN, TOPORS, CFAP95, NDUFB3, GCOM1, SNX15, NRBF2, IL3RA, IFI27, TENT5C, LOC729218, TM6SF1, HEMGN,
ST6GALNAC4, PFDN5, PMAIP1, SGO2, MIX23, F5, FOCAD, PLXNC1, NQO2, OPHN1, TMEM86B, TMEM156, RGS18, MRPL22, TNFRSF10C, CLK4, DSN1, ZBED6, IL1B, CEP19, HAT1, MAPK8IP1, CLLU1, FBXL13, DBI,
SLPI, PRXL2C, LOC145474, RFX3, LOC100134822, FCGR3B, PCTP, ERV3-2, DENND3, PTPRN2, DDX17, GSTM2, NKX3-1, GYPA, LOC100131564, LRRK2, LOC100510495, ST6GALNAC2, PF4V1, FPR2, VNN2, CASP5, GSTM1, SLC16A14, SACS,
GEMIN6, FCGR1CP, LOC100510692, FFAR2, SUB1, HAUS4, CASP1, FAAH2, HAUS3, ZNF267, ABCC13, LOC340184, CCL23, PYGL, CKS2, PROK2, NME4, LOC100506979, KCNJ15, LOC100134317, GK3, STEAP4, XK, FOS, GYPB,
NFIL3, LCN2, TMEM164, MMP25, ANKRD20A3P, POLR2J3, CCR5, CXCR1, TNFRSF17, LRRC70, FCHO2, LILRA6, IGSF6, FECH, NAMPT, LGALS2, GMFG, S100B, USP44, TMOD1, ANXA3, BCL6, NIBAN1, GJB1, HPSE,
SLC37A2, DSC2, LRRC4, FCGR3A, PPP1R3B, RPL26L1, TATDN1, CREB5, CARD16, CLK1, FAM3C, CMTM2, VNN3P, MIR155HG, CCR3, CPEB4, BASP1, RRM2B, OSBP2, HYCC2, WLS, LINC01002, BLM, WNT11, LOC643072,
IRAK3, S100A12, CA1, SNCA, CCPG1, ADAM8, GK, ARL13B, CTNNAL1, TVP23B, GXYLT1, MS4A3, CCDC146, NPIPB15, LINC01000, FLJ12120, CNTNAP3, CEBPE, ARL4A, GLT1D1, SRXN1, SIGLEC12, CAT, SHTN1, TMCC3,
GSTM4, AQP9, PRSS33, RESF1, IGLV3-19, DGAT2, DHRS9, CXCR2, ADGRG3, RAD51AP1, DMXL2, SNRPG, TSPAN13, CPA3, EGLN1, NABP1, HCAR3, PTAR1, PCMTD2, TMA7, MCEMP1, HP, EBF1, GPAT3, CCDC191,
CAMP, ZMAT2, AHSA2P, TLR1, CLEC2B, SOS1, LOC100132356, BCL2A1, CYP4F3, FCER1A, SOD2, LIMK2, ADGRE3, DEFA3, SPATA20, CDA, UQCRB, PSMA4, S100A8, B4GALT5, OLIG1, P2RY14, CSF2RB, KBTBD8, TSLIG1,
LILRB3, KRTAP5-8, GNG10, PCMTD1, MIMS2, RPL36A, CETN3, FRAT2

Gene set: mental retardation DOID-1059 human GSE6575 sample 1047
Study: GSE6575
